Organism: Homo sapiens
Source: Enrichr library FANTOM6 lncRNA KD DEGs
Set type: genes differentially expressed after knockdown, knockout, mutation or overexpression of the named gene
Resource: https://fantom.gsc.riken.jp/6/

Up-regulated or higher (126):
- CETN3 (centrin 3)
- ZNF439 (zinc finger protein 439)
- H2BC15 (H2B clustered histone 15)
- ARRDC3 (arrestin domain containing 3)
- XAB2 (XPA binding protein 2)
- ADAMTSL4-AS1 (ADAMTSL4 antisense RNA 1)
- LBX2-AS1 (LBX2 antisense RNA 1)
- LINC02693 (long independently transcribed non-coding RNA 2693)
- SNHG29 (small nucleolar RNA host gene 29)
- SBNO1-AS1 (SBNO1 antisense RNA 1)
- RPL7AP66 (ribosomal protein L7a pseudogene 66)
- ZNF81 (zinc finger protein 81)
- DPH3 (diphthamide biosynthesis 3)
- ATF6B (activating transcription factor 6 beta)
- EPAS1 (endothelial PAS domain protein 1)
- KRABD1 (KRAB domain containing 1)
- FTL (ferritin light chain)
- DOLPP1 (dolichyldiphosphatase 1)
- WDR20 (WD repeat domain 20)
- WWTR1 (WW domain containing transcription regulator 1)
- ARL4D (ARF like GTPase 4D)
- C3orf38 (chromosome 3 open reading frame 38)
- PIGU (phosphatidylinositol glycan anchor biosynthesis class U)
- MIR4444-2 (microRNA 4444-2)
- JPT1 (Jupiter microtubule associated homolog 1)
- EIF3F (eukaryotic translation initiation factor 3 subunit F)
- MTND6P4 (MT-ND6 pseudogene 4)
- SOX9 (SRY-box transcription factor 9)
- ZNF433 (zinc finger protein 433)
- RPL8 (ribosomal protein L8)
- LARS2 (leucyl-tRNA synthetase 2, mitochondrial)
- MTBP (MDM2 binding protein)
- FAU (FAU ubiquitin like and ribosomal protein S30 fusion)
- EXOSC5 (exosome component 5)
- BTG1 (BTG anti-proliferation factor 1)
- COIL (coilin)
- TXNL1 (thioredoxin like 1)
- SLC41A3 (solute carrier family 41 member 3)
- H2BC12L (H2B clustered histone 12 like)
- LINC00662 (long independently transcribed non-coding RNA 662)
- RPL28 (ribosomal protein L28)
- PABPC1 (poly(A) binding protein cytoplasmic 1)
- ARPC1A (actin related protein 2/3 complex subunit 1A)
- NOB1 (NIN1 (RPN12) binding protein 1 homolog)
- ALAS1 (5'-aminolevulinate synthase 1)
- CNKSR1 (connector enhancer of kinase suppressor of Ras 1)
- AQR (aquarius intron-binding spliceosomal factor)
- SF3B5 (splicing factor 3b subunit 5)
- BTN2A2 (butyrophilin subfamily 2 member A2)
- PLCD3 (phospholipase C delta 3)
- PFAS (phosphoribosylformylglycinamidine synthase)
- OAT (ornithine aminotransferase)
- SLC24A1 (solute carrier family 24 member 1)
- ORC1 (origin recognition complex subunit 1)
- MAX (MYC associated transcriptional regulator X)
- RPL10AP6 (ribosomal protein L10a pseudogene 6)
- BLMH (bleomycin hydrolase)
- INTS3 (integrator complex subunit 3)
- DHX35 (DEAH-box helicase 35)
- ERAL1 (Era like 12S mitochondrial rRNA chaperone 1)
- MRPL10 (mitochondrial ribosomal protein L10)
- ZNF141 (zinc finger protein 141)
- H2BC11 (H2B clustered histone 11)
- TAMM41 (TAM41 mitochondrial translocator assembly and maintenance homolog)
- NR2C2AP (nuclear receptor 2C2 associated protein)
- TEAD4 (TEA domain transcription factor 4)
- GASK1A (golgi associated kinase 1A)
- MIR1228 (microRNA 1228)
- TRAPPC2B (trafficking protein particle complex subunit 2B)
- DLGAP4 (DLG associated protein 4)
- GPATCH3 (G-patch domain containing 3)
- NDUFA3 (NADH:ubiquinone oxidoreductase subunit A3)
- MT1L (metallothionein 1L (pseudogene))
- BDKRB1 (bradykinin receptor B1)
- MED28 (mediator complex subunit 28)
- CHD4 (chromodomain helicase DNA binding protein 4)
- EREG (epiregulin)
- SLC30A7 (solute carrier family 30 member 7)
- CITED2 (Cbp/p300 interacting transactivator with ED-rich tail 2)
- DAD1 (defender against cell death 1)
- ATP5MC2 (ATP synthase membrane subunit c locus 2)
- IMMP1L (inner mitochondrial membrane peptidase subunit 1)
- FKBP1C (FKBP prolyl isomerase family member 1C)
- ACTMAP (actin maturation protease)
- UBL7-DT (UBL7 divergent transcript)
- CFAP45 (cilia and flagella associated protein 45)
- PNPLA4 (patatin like domain 4, phospholipase and triacylglycerol lipase)
- ID2 (inhibitor of DNA binding 2)
- SNHG15 (small nucleolar RNA host gene 15)
- KPNB1 (karyopherin subunit beta 1)
- GM2A (ganglioside GM2 activator)
- MRPL20 (mitochondrial ribosomal protein L20)
- FUS (FUS DNA/RNA binding protein)
- S100A6 (S100 calcium binding protein A6)
- RPS8 (ribosomal protein S8)
- RPS10 (ribosomal protein S10)
- H2AC25 (H2A clustered histone 25)
- H2AC21 (H2A clustered histone 21)
- RPL15 (ribosomal protein L15)
- MIR4449 (microRNA 4449)
- BRK1 (BRICK1 subunit of SCAR/WAVE actin nucleating complex)
- C9orf78 (chromosome 9 open reading frame 78)
- UBXN6 (UBX domain protein 6)
- HCG27 (HLA complex group 27)
- ACOT7 (acyl-CoA thioesterase 7)
- RPS10-NUDT3 (RPS10-NUDT3 readthrough)
- VPS4B (vacuolar protein sorting 4 homolog B)
- ZNF20 (zinc finger protein 20)
- SNORA26 (small nucleolar RNA, H/ACA box 26)
- GNPDA2 (glucosamine-6-phosphate deaminase 2)
- DDX39A (DExD-box helicase 39A)
- KAT6A (lysine acetyltransferase 6A)
- DCLRE1B (DNA cross-link repair 1B)
- MT1F (metallothionein 1F)
- ZNF547 (zinc finger protein 547)
- ZNF440 (zinc finger protein 440)
- PPP1R15A (protein phosphatase 1 regulatory subunit 15A)
- H2AC7 (H2A clustered histone 7)
- ZNF593 (zinc finger protein 593)
- RPL10P9 (ribosomal protein L10 pseudogene 9)
- NCAPH2 (non-SMC condensin II complex subunit H2)
- LINC01619 (long independently transcribed non-coding RNA 1619)
- MYCBP (MYC binding protein)
- H1-4 (H1.4 linker histone, cluster member)
- TFRC (transferrin receptor)
- RPLP2 (ribosomal protein lateral stalk subunit P2)

Down-regulated or lower (378):
CLU, SLC9A6, HIBADH, MARVELD1, SOCS5, MARK3, HMCES, NSD3, COL4A1, CLK2, MVK, NEK7, RUBCN, LINC00667, SNTA1, POPDC2, TP53I11, PARL, PRELID1, GPR108, PHF20L1, SRF, MKX, ACER3, FRMD3,
ARHGEF18, SIPA1L2, UBFD1, DGKZ, DNAJC25-GNG10, CAMKMT, PTP4A2, HNRNPL, TGFBR1, FBXO30, ABHD12, EFCAB14, DNAJC25, UNC119B, EVC2, TTC3, CAVIN3, CHKA, PLAGL1, TMEM203, FARP2, CD248, FAAP20, ANKLE2, LRP6,
ETS1, DENND4B, DEAF1, SMARCC1, OLFML2A, CD58, ADGRA3, MOB3A, RAB11FIP2, EIF4ENIF1, AKAP17A, TERF1, TRPC4AP, ZFP91, TMX3, IL13RA1, EXOC6B, IQCN, LMBR1, TXNDC11, IMPA2, NBPF1, CDR2L, USF3, CREG1,
S1PR3, MALT1, CNKSR3, C1orf198, PINK1, P4HA3, SLC38A10, EIF2AK1, ADPGK, PRRX2, CARNMT1, IGFBP2, CPTP, ADIPOR1, TPCN2, ARSK, KRT10, RECK, NOMO3, NECTIN2, ALG2, NUP54, DMXL1, SIX2, ZHX3,
SNX18, GTF2A1, WASF3, SIAH2, SNX9, TBC1D8, H2AZ2, LOC102723728, CREBL2, CXCL14, UPF1, ID4, TMEM259, CTSF, SOS2, USP42, GAK, AMMECR1, DEXI, COMMD7, INPP4A, EIF2AK3, CEBPB, RANBP1, PRKAA2,
SLC25A23, MSRB2, SAPCD2, KDM4B, FITM2, CEP120, STRADB, DAAM2, TMEM176A, GOLM1, PIK3R1, BIRC6, SETD1A, BMPR1A, HEBP2, NMRK1, FZD2, LGR4, TAOK1, HGSNAT, DIXDC1, DENND6A, FCGRT, CADM1, KDM1B,
NORAD, EGLN1, FOSL2, C8orf82, SMAP2, TTBK2, MPZL1, SLC30A4, WRNIP1, ADCY7, RIPK1, SMAD6, KCTD13, LRRC8A, FXR2, TSR3, ARHGEF11, BLTP2, CD47, PRRT2, PAIP1, PGRMC2, ACADVL, GUSB, ANAPC2,
FASTK, NISCH, PPP2CB, UBE2J2, ATP13A1, STK40, QSOX1, ZNF639, CCNG2, STK11, DPH5-DT, TSPAN3, CXXC5, AJUBA, GAMT, PRPF39, USP12, ACE, PLBD2, FAN1, MARF1, PANK2, SPOUT1, HS2ST1, IRF2BPL,
AGPS, CLN5, COX17, PLEKHF2, EFCAB11, RAB22A, VSTM4, KRAS, SMURF1, SGCE, AFAP1L1, MOGS, SURF1, EFNB2, MTMR3, MCU, SPRING1, SPPL2A, TCEA2, KCNH1, SKIL, RHOBTB3, CAB39, FZR1, CTSZ,
CAMK1D, B3GNT2, OSR2, PRKCI, GRK6, ZFYVE21, PPTC7, ASB6, HNRNPAB, FAM43A, MIR100HG, PKD2, KCTD17, HYAL2, BMP1, TATDN2, MAFK, SYNJ2, ZFYVE9, DNAAF5, INAFM1, PLPP1, ZDHHC5, FOXF2, PDXP,
LRRK1, DPY19L4, NIPA1, AGPAT2, ANTXR1, PSIP1, BID, DDX42, PSMB9, BLOC1S4, STX16-NPEPL1, MLEC, YARS1, VANGL1, ST3GAL2, RCE1, BCAR1, NIPAL2, TEX261, LAMC1, OLFM1, STAM2, ADAMTS1, MGAT1, ITSN2,
CRAMP1, NCBP2AS2, EDC4, KCMF1, HAPSTR1, TULP4, BIN1, ZFP69, SBSPON, CERS6, YIPF2, HIC1, STX16, REV1, STT3A-AS1, SPATS2, CHST12, RNF5, ZDHHC1, PXMP2, MAP4K3, NPTX1, RIMKLB, FAM162B, IQSEC1,
XPO6, RETREG3, BDNF, REST, PLEKHA1, NCKAP1, WWC2, PIGX, ROCK2, FBH1, ENDOV, NECTIN1, SMAD1, LAPTM4B, TTLL12, PIM3, LRCH4, WBP1, ANKRD39, TRADD, BCKDHB, MAF1, PRADC1, JCAD, RC3H1,
PHLPP2, NAALADL1, CDC16, TTC13, CEP78, APP, ALDH3A2, MTMR12, TIMM22, ATPAF1, ZFAND2B, SERTAD3, NT5C3B, SLC37A3, TMEM131L, HSD17B10, PPP3CA, IL6ST, KDM3A, STUB1, UROS, SSX2IP, GRB10, TEF, TPST1,
TAF5, ATOH8, PBRM1, FECH, ATG4D, NTN4, PLCL2, ING2, PNKD, PRDM4, GLRX5, EMILIN2, RNF103, HSF1, HDHD5, NAPRT, KLHDC2, ITGB3, LLGL1, RDH14, LACTB, NDST2, CRELD2, MMP17, LYSMD2,
TRNP1, CTSO, PTPRJ

Gene set: LINC00657-ASO_G0260032_AD_01-DEGs
